Organism: Homo sapiens
Source: Enrichr library LINCS L1000 Chem Pert
Set type: genes differentially expressed after treatment with a drug or compound
Resource: https://clue.io/

Up-regulated or higher (52):
ACTB, ADAMTS8, AICDA, AJAP1, AKT1, APPBP2, ATRAID, BFSP2, CALM1, CAST, CD59, CDKN2A, CDKN2D, CETN1, CRYZ, DDR2, DENR, DICER1, DPYSL4, DTNA, EDN1, EIF1AX, GFOD1, HAVCR1, HSP90B1,
HSPH1, IGHM, KCNK1, KLHL21, LINC00574, LINC03124, LMO4, LSM14A, MELK, NPRL3, NPY, NQO2, PLXNA1, POLG2, PSMA7, RASGRF1, RFPL2, RFX1, RPL18, SIKE1, SLC30A10, SLC3A2, SOD2, SPINK2, TNFRSF4,
ZXDB, ZXDC

Down-regulated or lower (62):
ZNF10 CASP3 AGK TRIB1 EMC7 FOLH1 EXTL1 CETN3 C19orf53 TEDC2 EHMT1 GFER FTCD CAPN2 CNOT4 SKP1 AQP1 LOX AKAP13 ATP6V1D EHD1 LDAH CACNB1 RXYLT1 CHMP6
GABRG2 GTF2E2 ARL1 HFE AGTR1 PVR L1CAM ASTN1 AGTR2 GUCY1A2 RFX5 ST3GAL5 DPT GJB5 ATP2C1 TRAM2 BZW1 ARID5B ABAT MRPL19 ATRX CASP1 IL1B SKIC2 GABRQ
GPX1 COBLL1 APOC4 HLA-DRA SMNDC1 DOCK9 JADE2 ATP2B2 GZMK ADSL PRKACA ADGRE3

Gene list: CPC005 VCAP 24H-geldanamycin-10.0
